Binimetinib_SNU-423
Homo sapiens, Harmonizome dataset Tahoe Therapeutics Tahoe 100M Perturbation Atlas

Binimetinib perturbation in SNU-423 cell line (Tahoe Therapeutics)

Set type: drug perturbation
Association: gene-drug perturbation associations by differential expression of gene following drug perturbation
Measurement: gene expression by RNA-seq

Increased expression (100):
- SOD2 (superoxide dismutase 2)
- HSP90AB1 (heat shock protein 90 alpha family class B member 1)
- MYH9 (myosin heavy chain 9)
- LDHA (lactate dehydrogenase A)
- EEF2 (eukaryotic translation elongation factor 2)
- GBE1 (1,4-alpha-glucan branching enzyme 1)
- SPARC (secreted protein acidic and cysteine rich)
- DST (dystonin)
- PLIN2 (perilipin 2)
- ENO1 (enolase 1)
- BNIP3 (BCL2 interacting protein 3)
- MYOF (myoferlin)
- P4HA1 (prolyl 4-hydroxylase subunit alpha 1)
- PCBP2 (poly(rC) binding protein 2)
- APLP2 (amyloid beta precursor like protein 2)
- SPTBN1 (spectrin beta, non-erythrocytic 1)
- AHNAK (AHNAK nucleoprotein)
- NPM1 (nucleophosmin 1)
- CADM1 (cell adhesion molecule 1)
- RBMS3 (RNA binding motif single stranded interacting protein 3)
- ADM (adrenomedullin)
- PLOD2 (procollagen-lysine,2-oxoglutarate 5-dioxygenase 2)
- CALR (calreticulin)
- ARRDC3 (arrestin domain containing 3)
- KCNMA1 (potassium calcium-activated channel subfamily M alpha 1)
- HSP90B1 (heat shock protein 90 beta family member 1)
- B2M (beta-2-microglobulin)
- LRRFIP1 (LRR binding FLII interacting protein 1)
- VEGFA (vascular endothelial growth factor A)
- CANX (calnexin)
- GOLGB1 (golgin B1)
- TXNIP (thioredoxin interacting protein)
- MAGI2 (membrane associated guanylate kinase, WW and PDZ domain containing 2)
- EIF2AK2 (eukaryotic translation initiation factor 2 alpha kinase 2)
- ZNF292 (zinc finger protein 292)
- PARP14 (poly(ADP-ribose) polymerase family member 14)
- RND3 (Rho family GTPase 3)
- SDK1 (sidekick cell adhesion molecule 1)
- STAT1 (signal transducer and activator of transcription 1)
- UBC (ubiquitin C)
- P4HB (prolyl 4-hydroxylase subunit beta)
- APP (amyloid beta precursor protein)
- HDAC9 (histone deacetylase 9)
- BASP1 (brain abundant membrane attached signal protein 1)
- USP9X (ubiquitin specific peptidase 9 X-linked)
- FTH1 (ferritin heavy chain 1)
- MX1 (MX dynamin like GTPase 1)
- VCAN (versican)
- FNIP1 (folliculin interacting protein 1)
- COL8A1 (collagen type VIII alpha 1 chain)
- TOP2A (DNA topoisomerase II alpha)
- IFIT3 (interferon induced protein with tetratricopeptide repeats 3)
- ANXA1 (annexin A1)
- RPL3 (ribosomal protein L3)
- PRELID2 (PRELI domain containing 2)
- LAMP2 (lysosome associated membrane protein 2)
- NAMPT (nicotinamide phosphoribosyltransferase)
- MMP12 (matrix metallopeptidase 12)
- SPTAN1 (spectrin alpha, non-erythrocytic 1)
- FN1 (fibronectin 1)
- ARFGEF3 (ARFGEF family member 3)
- MBNL2 (muscleblind like splicing regulator 2)
- TMSB4X (thymosin beta 4 X-linked)
- PPP1R15A (protein phosphatase 1 regulatory subunit 15A)
- ZFP36L1 (ZFP36 like 1 zinc finger CCCH-type)
- PABPC1 (poly(A) binding protein cytoplasmic 1)
- PDIA6 (protein disulfide isomerase family A member 6)
- GRIN2A (glutamate ionotropic receptor NMDA type subunit 2A)
- PHF3 (PHD finger protein 3)
- EGFR (epidermal growth factor receptor)
- CDK19 (cyclin dependent kinase 19)
- LRRC7 (leucine rich repeat containing 7)
- GOLGA4 (golgin A4)
- CITED2 (Cbp/p300 interacting transactivator with ED-rich tail 2)
- IFITM1 (interferon induced transmembrane protein 1)
- DYNC1H1 (dynein cytoplasmic 1 heavy chain 1)
- AKAP9 (A-kinase anchoring protein 9)
- NDRG1 (N-myc downstream regulated 1)
- RNF213 (ring finger protein 213)
- FLNB (filamin B)
- OPTN (optineurin)
- CSDE1 (cold shock domain containing E1)
- SNX3 (sorting nexin 3)
- HLA-E (major histocompatibility complex, class I, E)
- EEF1A1 (eukaryotic translation elongation factor 1 alpha 1)
- HILPDA (hypoxia inducible lipid droplet associated)
- PDCD4 (programmed cell death 4)
- TNS3 (tensin 3)
- HNRNPA1 (heterogeneous nuclear ribonucleoprotein A1)
- SFTPA2 (surfactant protein A2)
- VIM (vimentin)
- UACA (uveal autoantigen with coiled-coil domains and ankyrin repeats)
- PTEN (phosphatase and tensin homolog)
- MYL6 (myosin light chain 6)
- TPM3 (tropomyosin 3)
- ERRFI1 (ERBB receptor feedback inhibitor 1)
- CTNNB1 (catenin beta 1)
- COL6A3 (collagen type VI alpha 3 chain)
- EIF4B (eukaryotic translation initiation factor 4B)
- TENT5A (terminal nucleotidyltransferase 5A)

Decreased expression (100):
- DCBLD2 (discoidin, CUB and LCCL domain containing 2)
- IER3 (immediate early response 3)
- TPT1 (tumor protein, translationally-controlled 1)
- GLIS3 (GLIS family zinc finger 3)
- GAPDH (glyceraldehyde-3-phosphate dehydrogenase)
- RPS24 (ribosomal protein S24)
- ZFAND3 (zinc finger AN1-type containing 3)
- EXT1 (exostosin glycosyltransferase 1)
- RPS6 (ribosomal protein S6)
- WSB1 (WD repeat and SOCS box containing 1)
- FTL (ferritin light chain)
- HMGA2 (high mobility group AT-hook 2)
- CD44 (CD44 molecule (IN blood group))
- HIF1A (hypoxia inducible factor 1 subunit alpha)
- RPLP1 (ribosomal protein lateral stalk subunit P1)
- BICC1 (BicC family RNA binding protein 1)
- RPL35A (ribosomal protein L35a)
- VCL (vinculin)
- MT2A (metallothionein 2A)
- RPL38 (ribosomal protein L38)
- NEDD4L (NEDD4 like E3 ubiquitin protein ligase)
- ELL2 (elongation factor for RNA polymerase II 2)
- TPM4 (tropomyosin 4)
- ARID4B (AT-rich interaction domain 4B)
- PPARD (peroxisome proliferator activated receptor delta)
- RPLP2 (ribosomal protein lateral stalk subunit P2)
- PTPN12 (protein tyrosine phosphatase non-receptor type 12)
- IQCJ-SCHIP1 (IQCJ-SCHIP1 readthrough)
- PTMA (prothymosin alpha)
- RPS21 (ribosomal protein S21)
- ITGA2 (integrin subunit alpha 2)
- ACSL4 (acyl-CoA synthetase long chain family member 4)
- MARCKS (myristoylated alanine rich protein kinase C substrate)
- SLC38A2 (solute carrier family 38 member 2)
- SMURF2 (SMAD specific E3 ubiquitin protein ligase 2)
- RTN4 (reticulon 4)
- RPL28 (ribosomal protein L28)
- RPS8 (ribosomal protein S8)
- RPL36A (ribosomal protein L36a)
- GNB1 (G protein subunit beta 1)
- SNX9 (sorting nexin 9)
- TOP1 (DNA topoisomerase I)
- NR3C1 (nuclear receptor subfamily 3 group C member 1)
- ARPC2 (actin related protein 2/3 complex subunit 2)
- RPL37A (ribosomal protein L37a)
- CTSD (cathepsin D)
- HMGA1 (high mobility group AT-hook 1)
- RPS19 (ribosomal protein S19)
- SLC38A1 (solute carrier family 38 member 1)
- MKLN1 (muskelin 1)
- RPL26 (ribosomal protein L26)
- RPS15 (ribosomal protein S15)
- NFAT5 (nuclear factor of activated T cells 5)
- CAVIN1 (caveolae associated protein 1)
- HLA-B (major histocompatibility complex, class I, B)
- ATP13A3 (ATPase 13A3)
- SMAD3 (SMAD family member 3)
- BCAR3 (BCAR3 adaptor protein, NSP family member)
- COL1A1 (collagen type I alpha 1 chain)
- RPL34 (ribosomal protein L34)
- FUT8 (fucosyltransferase 8)
- RPL8 (ribosomal protein L8)
- RPL19 (ribosomal protein L19)
- ITCH (itchy E3 ubiquitin protein ligase)
- RPS25 (ribosomal protein S25)
- ERBIN (erbb2 interacting protein)
- PITPNC1 (phosphatidylinositol transfer protein cytoplasmic 1)
- USP3 (ubiquitin specific peptidase 3)
- RPL11 (ribosomal protein L11)
- PSMB7 (proteasome 20S subunit beta 7)
- KYNU (kynureninase)
- RPLP0 (ribosomal protein lateral stalk subunit P0)
- UBE2H (ubiquitin conjugating enzyme E2 H)
- RPS29 (ribosomal protein S29)
- RBM39 (RNA binding motif protein 39)
- RPL39 (ribosomal protein L39)
- RPS23 (ribosomal protein S23)
- B4GALT5 (beta-1,4-galactosyltransferase 5)
- HMGB1 (high mobility group box 1)
- RHEB (Ras homolog, mTORC1 binding)
- EPS8 (EGFR pathway substrate 8, signaling adaptor)
- STAU1 (staufen double-stranded RNA binding protein 1)
- CLMP (CXADR like cell adhesion molecule)
- TRPC4AP (transient receptor potential cation channel subfamily C member 4 associated protein)
- QKI (QKI, KH domain containing RNA binding)
- ACTG1 (actin gamma 1)
- RPS14 (ribosomal protein S14)
- SRGN (serglycin)
- ITGA3 (integrin subunit alpha 3)
- WTAP (WT1 associated protein)
- RPL36 (ribosomal protein L36)
- VDAC1 (voltage dependent anion channel 1)
- RPS16 (ribosomal protein S16)
- SLC4A7 (solute carrier family 4 member 7)
- RRBP1 (ribosome binding protein 1)
- RPS13 (ribosomal protein S13)
- RPL32 (ribosomal protein L32)
- PALM2AKAP2 (PALM2 and AKAP2 fusion)
- NABP1 (nucleic acid binding protein 1)
- FMNL2 (formin like 2)
